Gene set: Gallic acid (hydrate)_PANC-1
Species: Homo sapiens
Database: Harmonizome dataset Tahoe Therapeutics Tahoe 100M Perturbation Atlas
Description: Gallic acid (hydrate) perturbation in PANC-1 cell line (Tahoe Therapeutics)
Set type: drug perturbation
Association: gene-drug perturbation associations by differential expression of gene following drug perturbation
Measurement: gene expression by RNA-seq

Increased expression (100):
HSP90AB1, RPS16, NPM1, NAP1L1, MT2A, HNRNPA2B1, TXNRD1, ERRFI1, PLOD2, ASPH, ENO1, OGA, ANXA2, BIRC2, RPS3, CALM2, KTN1, RPS12, CANX, SUPT5H, SPAG9, ZNF292, ARL6IP1, RPL23, EIF3A,
RPLP2, HSP90AA1, YWHAZ, HSP90B1, RPS8, ANLN, IPO7, TAF1D, UACA, B2M, RPL26, RPL37A, TOP2A, RPLP0, CENPF, SPATS2L, HNRNPU, RPLP1, PRRC2C, PRKDC, HSPD1, SMAD3, YBX1, PTMA, AKAP12,
ARRDC3, TRA2A, NFE2L2, NAMPT, SNX14, KIF5B, GOLGA4, MATR3, TPT1, NUCKS1, JMJD1C, SET, HNRNPH1, RPL12, KDM3A, NIPBL, MKI67, SERINC1, PTP4A2, EPB41L2, TPX2, STAT1, ARHGEF12, PRELID2, RPS25,
TNPO1, TPR, ITGB1, SEPTIN7, CAVIN1, BNIP3, PNISR, SF3B2, XPO1, HNRNPR, MYOF, ARID4B, HMGB2, LUC7L3, MYH9, RPL35A, P4HA1, CSDE1, PGK1, CKAP5, YWHAQ, YWHAE, RPL36A, TMEM41B, CALCOCO2

Decreased expression (100):
GAPDH SERPINE1 VCL EGR1 KCNMA1 THSD4 ACTG1 AKT2 HSPG2 VIM EGFR PHLDA1 CTSD SLC35F3 PLEKHG2 P4HB MAP1B ATG7 ACTN4 EEPD1 TPM1 POTEF ATP5F1B MCL1 ZFP36
RAB7A TM4SF1 HMGA1 L1CAM TNS3 MTHFD1L HMGA2 PABPC1 PTPN14 NPAS2 PKM TANC2 NHSL1 FOSL1 SDK1 MACF1 UBASH3B EXT1 PFN1 MYO1E FTH1 RNF220 FLNA MSRB3 EHBP1
NCOR2 TRIO ZNF407 VEGFA GNB1 WASF2 CARD18 TAPBP MSN PDLIM5 RSU1 ZMYND8 IGF2 SLCO4A1 LAMA5 SYNPO RASAL2 NUP98 LOC112694756 RBMX ASTN2 MYO10 SEPTIN9 CMIP FBXO27
SHC1 MTCL1 BMAL2 SPINT2 IARS1 STXBP5 EPC2 ANPEP MCTP1 KIAA1549L GSE1 ZDHHC14 FBL SUPT3H KCNQ5 HIVEP3 UBAP2 ACTN1 RBCK1 BRD4 KRR1 AGO2 MDK SMURF2 CITED2
